Gene list: Lumateperone (tosylate)_A549
Species: Homo sapiens
Database: Harmonizome dataset Tahoe Therapeutics Tahoe 100M Perturbation Atlas
Description: Lumateperone (tosylate) perturbation in A549 cell line (Tahoe Therapeutics)
Set type: drug perturbation
Association: gene-drug perturbation associations by differential expression of gene following drug perturbation
Measurement: gene expression by RNA-seq

Increased expression (100):
- PDE4D (phosphodiesterase 4D)
- KYNU (kynureninase)
- CRIM1 (cysteine rich transmembrane BMP regulator 1)
- AKAP12 (A-kinase anchoring protein 12)
- EXT1 (exostosin glycosyltransferase 1)
- ARHGAP26 (Rho GTPase activating protein 26)
- ANXA2 (annexin A2)
- EPAS1 (endothelial PAS domain protein 1)
- SMAD3 (SMAD family member 3)
- STC1 (stanniocalcin 1)
- ASPH (aspartate beta-hydroxylase)
- PHLDB2 (pleckstrin homology like domain family B member 2)
- SPTBN1 (spectrin beta, non-erythrocytic 1)
- FNDC3B (fibronectin type III domain containing 3B)
- STAT1 (signal transducer and activator of transcription 1)
- TBC1D8 (TBC1 domain family member 8)
- CD55 (CD55 molecule (Cromer blood group))
- ATP2B1 (ATPase plasma membrane Ca2+ transporting 1)
- ACTG1 (actin gamma 1)
- PDE10A (phosphodiesterase 10A)
- CEMIP (cell migration inducing hyaluronidase 1)
- SP100 (SP100 nuclear body protein)
- PLOD2 (procollagen-lysine,2-oxoglutarate 5-dioxygenase 2)
- ELL2 (elongation factor for RNA polymerase II 2)
- EIF2AK2 (eukaryotic translation initiation factor 2 alpha kinase 2)
- BASP1 (brain abundant membrane attached signal protein 1)
- PARP14 (poly(ADP-ribose) polymerase family member 14)
- DOCK5 (dedicator of cytokinesis 5)
- SOD2 (superoxide dismutase 2)
- RHCG (Rh family C glycoprotein)
- ABL2 (ABL proto-oncogene 2, non-receptor tyrosine kinase)
- ZSWIM6 (zinc finger SWIM-type containing 6)
- NPM1 (nucleophosmin 1)
- NCOA7 (nuclear receptor coactivator 7)
- RIGI (RNA sensor RIG-I)
- ALCAM (activated leukocyte cell adhesion molecule)
- KANK1 (KN motif and ankyrin repeat domains 1)
- RNF213 (ring finger protein 213)
- DOCK4 (dedicator of cytokinesis 4)
- MCTP1 (multiple C2 and transmembrane domain containing 1)
- NRIP1 (nuclear receptor interacting protein 1)
- SLC38A2 (solute carrier family 38 member 2)
- PRKCE (protein kinase C epsilon)
- MYO1E (myosin IE)
- CXCL8 (C-X-C motif chemokine ligand 8)
- ST6GAL2 (ST6 beta-galactoside alpha-2,6-sialyltransferase 2)
- HSP90AB1 (heat shock protein 90 alpha family class B member 1)
- PSD3 (pleckstrin and Sec7 domain containing 3)
- HIVEP2 (HIVEP zinc finger 2)
- BMP6 (bone morphogenetic protein 6)
- ZC3HAV1 (zinc finger CCCH-type containing, antiviral 1)
- DST (dystonin)
- ERRFI1 (ERBB receptor feedback inhibitor 1)
- SRGAP1 (SLIT-ROBO Rho GTPase activating protein 1)
- PTPRJ (protein tyrosine phosphatase receptor type J)
- PRELID2 (PRELI domain containing 2)
- TBC1D22A (TBC1 domain family member 22A)
- ANXA1 (annexin A1)
- PTGS2 (prostaglandin-endoperoxide synthase 2)
- DUSP16 (dual specificity phosphatase 16)
- AHNAK (AHNAK nucleoprotein)
- VMP1 (vacuole membrane protein 1)
- PITPNC1 (phosphatidylinositol transfer protein cytoplasmic 1)
- HSPA8 (heat shock protein family A (Hsp70) member 8)
- SQSTM1 (sequestosome 1)
- GFPT2 (glutamine--fructose-6-phosphate transaminase 2)
- TDRD7 (tudor domain containing 7)
- ZC3H12C (zinc finger CCCH-type containing 12C)
- HSP90B1 (heat shock protein 90 beta family member 1)
- RND3 (Rho family GTPase 3)
- TOP2A (DNA topoisomerase II alpha)
- LRRFIP1 (LRR binding FLII interacting protein 1)
- CSGALNACT1 (chondroitin sulfate N-acetylgalactosaminyltransferase 1)
- WWOX (WW domain containing oxidoreductase)
- VCL (vinculin)
- HSPA5 (heat shock protein family A (Hsp70) member 5)
- UBC (ubiquitin C)
- RAB10 (RAB10, member RAS oncogene family)
- ITGA2 (integrin subunit alpha 2)
- HSP90AA1 (heat shock protein 90 alpha family class A member 1)
- NAP1L1 (nucleosome assembly protein 1 like 1)
- SYNE2 (spectrin repeat containing nuclear envelope protein 2)
- AKAP13 (A-kinase anchoring protein 13)
- DSPP (dentin sialophosphoprotein)
- ADM (adrenomedullin)
- ABTB2 (ankyrin repeat and BTB domain containing 2)
- PDLIM5 (PDZ and LIM domain 5)
- TPT1 (tumor protein, translationally-controlled 1)
- MAP4K4 (mitogen-activated protein kinase kinase kinase kinase 4)
- RPH3AL (rabphilin 3A like (without C2 domains))
- DNAJA1 (DnaJ heat shock protein family (Hsp40) member A1)
- TM4SF1 (transmembrane 4 L six family member 1)
- FNDC3A (fibronectin type III domain containing 3A)
- EIF1 (eukaryotic translation initiation factor 1)
- EXOC4 (exocyst complex component 4)
- PGK1 (phosphoglycerate kinase 1)
- RSPO3 (R-spondin 3)
- RFFL (ring finger and FYVE like domain containing E3 ubiquitin protein ligase)
- LMO7 (LIM domain 7)
- CALM2 (calmodulin 2)

Decreased expression (100):
- IGFBP4 (insulin like growth factor binding protein 4)
- MT2A (metallothionein 2A)
- NDRG1 (N-myc downstream regulated 1)
- MAP1B (microtubule associated protein 1B)
- MT1X (metallothionein 1X)
- IGFBP3 (insulin like growth factor binding protein 3)
- MDM2 (MDM2 proto-oncogene)
- LAMA5 (laminin subunit alpha 5)
- USP3 (ubiquitin specific peptidase 3)
- NBAS (NBAS subunit of NRZ tethering complex)
- ANKRD11 (ankyrin repeat domain 11)
- SBF2 (SET binding factor 2)
- GOLGA4 (golgin A4)
- GRB10 (growth factor receptor bound protein 10)
- FLNB (filamin B)
- IARS1 (isoleucyl-tRNA synthetase 1)
- IMMP2L (inner mitochondrial membrane peptidase subunit 2)
- LIMCH1 (LIM and calponin homology domains 1)
- RPS19 (ribosomal protein S19)
- EGFR (epidermal growth factor receptor)
- PICALM (phosphatidylinositol binding clathrin assembly protein)
- PRRC2C (proline rich coiled-coil 2C)
- HELZ (helicase with zinc finger)
- PTBP3 (polypyrimidine tract binding protein 3)
- SERPINE1 (serpin family E member 1)
- WDR43 (WD repeat domain 43)
- TNS3 (tensin 3)
- ZCCHC7 (zinc finger CCHC-type containing 7)
- RASA2 (RAS p21 protein activator 2)
- ABCA1 (ATP binding cassette subfamily A member 1)
- SAMD4A (sterile alpha motif domain containing 4A)
- BIRC6 (baculoviral IAP repeat containing 6)
- AKT3 (AKT serine/threonine kinase 3)
- GPCPD1 (glycerophosphocholine phosphodiesterase 1)
- RBPJ (recombination signal binding protein for immunoglobulin kappa J region)
- WASF2 (WASP family member 2)
- HMGA1 (high mobility group AT-hook 1)
- MYADM (myeloid associated differentiation marker)
- KPNA4 (karyopherin subunit alpha 4)
- RAB6A (RAB6A, member RAS oncogene family)
- PFN1 (profilin 1)
- AGRN (agrin)
- DENND4A (DENN domain containing 4A)
- CD44 (CD44 molecule (IN blood group))
- UBA6 (ubiquitin like modifier activating enzyme 6)
- CTBP2 (C-terminal binding protein 2)
- ZNF292 (zinc finger protein 292)
- ADAM17 (ADAM metallopeptidase domain 17)
- KIRREL3 (kirre like nephrin family adhesion molecule 3)
- ITSN2 (intersectin 2)
- LAMC2 (laminin subunit gamma 2)
- SUCO (SUN domain containing ossification factor)
- SPAG9 (sperm associated antigen 9)
- MEF2A (myocyte enhancer factor 2A)
- LRPPRC (leucine rich pentatricopeptide repeat containing)
- GARS1 (glycyl-tRNA synthetase 1)
- VPS54 (VPS54 subunit of GARP complex)
- KLC1 (kinesin light chain 1)
- NAV2 (neuron navigator 2)
- LPGAT1 (lysophosphatidylglycerol acyltransferase 1)
- TMOD3 (tropomodulin 3)
- PACS1 (phosphofurin acidic cluster sorting protein 1)
- CNOT1 (CCR4-NOT transcription complex subunit 1)
- LTBP4 (latent transforming growth factor beta binding protein 4)
- CHD9 (chromodomain helicase DNA binding protein 9)
- CTNND1 (catenin delta 1)
- RAB27B (RAB27B, member RAS oncogene family)
- AXL (AXL receptor tyrosine kinase)
- EP400 (E1A binding protein p400)
- NUP214 (nucleoporin 214)
- TTC17 (tetratricopeptide repeat domain 17)
- PSME4 (proteasome activator subunit 4)
- PFKFB3 (6-phosphofructo-2-kinase/fructose-2,6-biphosphatase 3)
- COG5 (component of oligomeric golgi complex 5)
- RIN2 (Ras and Rab interactor 2)
- AKAP9 (A-kinase anchoring protein 9)
- UACA (uveal autoantigen with coiled-coil domains and ankyrin repeats)
- ANXA4 (annexin A4)
- NUP58 (nucleoporin 58)
- EGR1 (early growth response 1)
- ARHGAP21 (Rho GTPase activating protein 21)
- IBTK (inhibitor of Bruton tyrosine kinase)
- URI1 (URI1 prefoldin like chaperone)
- MTCL1 (microtubule crosslinking factor 1)
- ERLEC1 (endoplasmic reticulum lectin 1)
- BTBD10 (BTB domain containing 10)
- ARHGAP12 (Rho GTPase activating protein 12)
- ACBD6 (acyl-CoA binding domain containing 6)
- ADAM9 (ADAM metallopeptidase domain 9)
- TJP1 (tight junction protein 1)
- CLINT1 (clathrin interactor 1)
- PUM2 (pumilio RNA binding family member 2)
- POM121C (POM121 transmembrane nucleoporin C)
- SLC41A2 (solute carrier family 41 member 2)
- PIK3C2A (phosphatidylinositol-4-phosphate 3-kinase catalytic subunit type 2 alpha)
- ITGB1 (integrin subunit beta 1)
- COPA (coat protein complex I subunit alpha)
- MAP2K4 (mitogen-activated protein kinase kinase 4)
- PHLDA1 (pleckstrin homology like domain family A member 1)
- RTN4 (reticulon 4)
